Organism: Homo sapiens
Source: Harmonizome dataset CMAP Signatures of Differentially Expressed Genes for Small Molecules
Set type: small molecule perturbation
Association: gene-small molecule associations by differential expression of gene following small molecule perturbation
Measurement: gene expression by microarray

Increased expression (99):
- A2M (alpha-2-macroglobulin)
- ABCC3 (ATP binding cassette subfamily C member 3)
- ABCG1 (ATP binding cassette subfamily G member 1)
- ACADS (acyl-CoA dehydrogenase short chain)
- AKAP8L (A-kinase anchoring protein 8 like)
- AMPD3 (adenosine monophosphate deaminase 3)
- AR (androgen receptor)
- C10orf95 (chromosome 10 open reading frame 95)
- C1orf105 (chromosome 1 open reading frame 105)
- CALB2 (calbindin 2)
- CAMK2G (calcium/calmodulin dependent protein kinase II gamma)
- CAPZB (capping actin protein of muscle Z-line subunit beta)
- CCN1 (cellular communication network factor 1)
- CCP110 (centriolar coiled-coil protein 110)
- CCPG1 (cell cycle progression 1)
- CDK13 (cyclin dependent kinase 13)
- CEP41 (centrosomal protein 41)
- CLCN7 (Cl-/H+ antiporter 7)
- CLMN (calmin)
- CNTN1 (contactin 1)
- COQ7 (coenzyme Q7, hydroxylase)
- CPE (carboxypeptidase E)
- DAPK2 (death associated protein kinase 2)
- DCAF4 (DDB1 and CUL4 associated factor 4)
- DESI2 (desumoylating isopeptidase 2)
- DLC1 (DLC1 Rho GTPase activating protein)
- DMTN (dematin actin binding protein)
- DMXL2 (Dmx like 2)
- DNAAF2 (dynein axonemal assembly factor 2)
- DNASE1L3 (deoxyribonuclease 1L3)
- DOCK10 (dedicator of cytokinesis 10)
- DPF1 (double PHD fingers 1)
- EDNRB (endothelin receptor type B)
- EYA3 (EYA transcriptional coactivator and phosphatase 3)
- FAM76A (family with sequence similarity 76 member A)
- FFAR2 (free fatty acid receptor 2)
- FSCN1 (fascin actin-bundling protein 1)
- GAS7 (growth arrest specific 7)
- GK (glycerol kinase)
- GPM6B (glycoprotein M6B)
- GRM3 (glutamate metabotropic receptor 3)
- GUSBP3 (GUSB pseudogene 3)
- H4C3 (H4 clustered histone 3)
- HDAC7 (histone deacetylase 7)
- HOXB2 (homeobox B2)
- JAK2 (Janus kinase 2)
- KLF9 (KLF transcription factor 9)
- KLHL22 (kelch like family member 22)
- KRT17 (keratin 17)
- LCP1 (lymphocyte cytosolic protein 1)
- LIN7B (lin-7 cell polarity scaffold B)
- LINC03124 (long independently transcribed non-coding RNA 3124)
- LY6G6C (lymphocyte antigen 6 family member G6C)
- MDM2 (MDM2 proto-oncogene)
- MRC2 (mannose receptor C-type 2)
- MSR1 (macrophage scavenger receptor 1)
- NBL1 (NBL1, DAN family BMP antagonist)
- NDRG2 (NDRG family member 2)
- NRP2 (neuropilin 2)
- NRTN (neurturin)
- NUP88 (nucleoporin 88)
- OR2B6 (olfactory receptor family 2 subfamily B member 6)
- PHC1 (polyhomeotic homolog 1)
- PIGC (phosphatidylinositol glycan anchor biosynthesis class C)
- PLA2G12A (phospholipase A2 group XIIA)
- PLAC1 (placenta associated 1)
- PLCD1 (phospholipase C delta 1)
- PMCHL1 (pro-melanin concentrating hormone like 1 (pseudogene))
- PPIL2 (peptidylprolyl isomerase like 2)
- PPP3R1 (protein phosphatase 3 regulatory subunit B, alpha)
- PRG4 (proteoglycan 4)
- RAD23B (RAD23 nucleotide excision repair protein B)
- RAP2B (RAP2B, member of RAS oncogene family)
- RASSF8 (Ras association domain family member 8)
- RIOK3 (RIO kinase 3)
- RPL35A (ribosomal protein L35a)
- S100A11 (S100 calcium binding protein A11)
- SBNO1 (strawberry notch homolog 1)
- SIK3 (SIK family kinase 3)
- SLC24A1 (solute carrier family 24 member 1)
- SLC67A1-AS (SLC67A1 antisense RNA)
- SLC7A8 (solute carrier family 7 member 8)
- SLC9A8 (solute carrier family 9 member A8)
- SMG1 (SMG1 nonsense mediated mRNA decay associated PI3K related kinase)
- STAM2 (signal transducing adaptor molecule 2)
- SUMO1 (small ubiquitin like modifier 1)
- SYNC (syncoilin, intermediate filament protein)
- TAAR5 (trace amine associated receptor 5)
- TBC1D22A (TBC1 domain family member 22A)
- TCF25 (TCF25 ribosome quality control complex subunit)
- TEF (TEF transcription factor, PAR bZIP family member)
- TFPI (tissue factor pathway inhibitor)
- TMEFF1 (transmembrane protein with EGF like and two follistatin like domains 1)
- TNFAIP2 (TNF alpha induced protein 2)
- TTF2 (transcription termination factor 2)
- VAX2 (ventral anterior homeobox 2)
- ZNF286A (zinc finger protein 286A)
- ZNF324 (zinc finger protein 324)
- ZNF76 (zinc finger protein 76)

Decreased expression (100):
- NPM3 (nucleophosmin/nucleoplasmin 3)
- RAB11FIP5 (RAB11 family interacting protein 5)
- MRPS18C (mitochondrial ribosomal protein S18C)
- RNF126P1 (ring finger protein 126 pseudogene 1)
- B3GALT4 (beta-1,3-galactosyltransferase 4)
- AKR1B10 (aldo-keto reductase family 1 member B10)
- SAMD9 (sterile alpha motif domain containing 9)
- H2AC13 (H2A clustered histone 13)
- ZNF510 (zinc finger protein 510)
- ZNF480 (zinc finger protein 480)
- USP27X (ubiquitin specific peptidase 27 X-linked)
- PTPRCAP (protein tyrosine phosphatase receptor type C associated protein)
- CAMK4 (calcium/calmodulin dependent protein kinase IV)
- TRIM21 (tripartite motif containing 21)
- TH (tyrosine hydroxylase)
- KCTD17 (potassium channel tetramerization domain containing 17)
- SPACA9 (sperm acrosome associated 9)
- METTL25B (methyltransferase like 25B)
- CD8A (CD8 subunit alpha)
- VPS9D1 (VPS9 domain containing 1)
- MAP4K2 (mitogen-activated protein kinase kinase kinase kinase 2)
- MYOZ3 (myozenin 3)
- EHD3 (EH domain containing 3)
- TUT1 (terminal uridylyl transferase 1, U6 snRNA-specific)
- TMEM212 (transmembrane protein 212)
- SPINK5 (serine peptidase inhibitor Kazal type 5)
- NECTIN3 (nectin cell adhesion molecule 3)
- ZNF606 (zinc finger protein 606)
- LAIR2 (leukocyte associated immunoglobulin like receptor 2)
- C19orf73 (chromosome 19 open reading frame 73)
- ZNF205 (zinc finger protein 205)
- IRF1 (interferon regulatory factor 1)
- NKX3-2 (NK3 homeobox 2)
- CNNM1 (cyclin and CBS domain divalent metal cation transport mediator 1)
- MFAP2 (microfibril associated protein 2)
- ELOA2 (elongin A2)
- GFPT2 (glutamine--fructose-6-phosphate transaminase 2)
- FLJ11710
- R3HCC1L (R3H domain and coiled-coil containing 1 like)
- ADAP2 (ArfGAP with dual PH domains 2)
- IGFBP6 (insulin like growth factor binding protein 6)
- RCBTB2 (RCC1 and BTB domain containing protein 2)
- HOXD11 (homeobox D11)
- NFKBIL1 (NFKB inhibitor like 1)
- SERPINA5 (serpin family A member 5)
- SERGEF (secretion regulating guanine nucleotide exchange factor)
- IFI27 (interferon alpha inducible protein 27)
- DGAT1 (diacylglycerol O-acyltransferase 1)
- CD79B (CD79b molecule)
- TOP6BL (TOP6B like initiator of meiotic double strand breaks)
- CBLIF (cobalamin binding intrinsic factor)
- CXADR (CXADR cell adhesion molecule)
- ZNF136 (zinc finger protein 136)
- DNAH17 (dynein axonemal heavy chain 17)
- AHDC1 (AT-hook DNA binding motif containing 1)
- FAM110B (family with sequence similarity 110 member B)
- ENTPD7 (ectonucleoside triphosphate diphosphohydrolase 7)
- TCHH (trichohyalin)
- FKBP10 (FKBP prolyl isomerase 10)
- OLFML2A (olfactomedin like 2A)
- ELMO3 (engulfment and cell motility 3)
- MAB21L4 (mab-21 like 4)
- PCK1 (phosphoenolpyruvate carboxykinase 1)
- HOXA4 (homeobox A4)
- ALPK1 (alpha kinase 1)
- CALCOCO1 (calcium binding and coiled-coil domain 1)
- MAPK8IP1 (mitogen-activated protein kinase 8 interacting protein 1)
- AEBP1 (AE binding protein 1)
- GCNT2 (glucosaminyl (N-acetyl) transferase 2 (I blood group))
- LHX1 (LIM homeobox 1)
- LOC100286895 (cell division cycle 27 homolog pseudogene)
- SIRT6 (sirtuin 6)
- CAMK1 (calcium/calmodulin dependent protein kinase I)
- KDM8 (lysine demethylase 8 (putative))
- RAC3 (Rac family small GTPase 3)
- RASAL1 (RAS protein activator like 1)
- CLIC2 (CLIC family member 2)
- IGSF6 (immunoglobulin superfamily member 6)
- VPS33A (VPS33A core subunit of CORVET and HOPS complexes)
- GMPR (guanosine monophosphate reductase)
- GALK1 (galactokinase 1)
- NACA2 (nascent polypeptide associated complex subunit alpha 2)
- ZNF506 (zinc finger protein 506)
- ANKZF1 (ankyrin repeat and zinc finger peptidyl tRNA hydrolase 1)
- ATP6V1G2 (ATPase H+ transporting V1 subunit G2)
- PLD2 (phospholipase D2)
- MGC12488
- ZNF862 (zinc finger protein 862)
- A4GALT (alpha 1,4-galactosyltransferase (P1PK blood group))
- ZNF10 (zinc finger protein 10)
- CRY2 (cryptochrome circadian regulator 2)
- NEUROD4 (neuronal differentiation 4)
- KRT15 (keratin 15)
- SAYSD1 (SAYSVFN motif domain containing 1)
- BAHCC1 (BAH domain and coiled-coil containing 1)
- TRPV6 (transient receptor potential cation channel subfamily V member 6)
- CDKN2D (cyclin dependent kinase inhibitor 2D)
- TBC1D19 (TBC1 domain family member 19)
- CA11 (carbonic anhydrase 11 (inactive))
- RNF31 (ring finger protein 31)

Gene set: dinoprost-5409
